Set: CPC014 MCF7 24H-hy-10456-10.0
Species: Homo sapiens
Database: Enrichr library LINCS L1000 Chem Pert
Set type: genes differentially expressed after treatment with a drug or compound
Resource: https://clue.io/

Up-regulated or higher (92):
ACAA2, ACD, ADCY9, ADD3, ADGRE5, AK2, AKAP13, AKR1C2, ALOX5AP, ANGPT2, CAPN10, CAV2, CBLL1, CDC14A, CDKN1B, CDKN2A, CHD8, CLN5, CNOT6, COPS7B, COPS8, COPZ1, CREM, CRIPT, CRLF1,
CRYZ, CS, CTTN, CYP2E1, CYP4F2, CYSLTR2, DECR2, DKFZP434A062, DNAJC6, DST, DTNA, DUSP22, DYNC1LI2, DYRK1B, EAF2, EBP, EDA, EDEM2, EHD3, ELOVL6, ERBB3, ERBIN, FOXM1, FRMPD1, FZD9,
GAR1, GCLC, GGCX, GNL3L, GYS1, HAVCR1, HBB, HIC2, HMOX1, HNRNPA3, HTRA2, IFT81, IGFBP1, ITGB5, ITGB6, KCNN4, KIRREL1, KRT31, LDLRAP1, LRPAP1, MARS1, MSX1, MYO1F, NCK1, NOTCH2,
NR4A3, PNP, PPIG, PREPL, PRPF18, PSMB1, PTGDR, SCYL3, TAF1A, TALDO1, TANC2, TCF12, TMEM230, TMEM38B, WBP1L, ZNF821, ZNF83

Down-regulated or lower (49):
- ASGR2 (asialoglycoprotein receptor 2)
- BZW1 (basic leucine zipper and W2 domains 1)
- FTCD (formimidoyltransferase cyclodeaminase)
- DHRS2 (dehydrogenase/reductase 2)
- GABRQ (gamma-aminobutyric acid type A receptor subunit theta)
- ABHD5 (abhydrolase domain containing 5, lysophosphatidic acid acyltransferase)
- CHMP6 (charged multivesicular body protein 6)
- KHDRBS3 (KH RNA binding domain containing, signal transduction associated 3)
- PLSCR1 (phospholipid scramblase 1)
- RRN3 (RNA polymerase I transcription factor RRN3)
- BTF3 (basic transcription factor 3)
- CIB2 (calcium and integrin binding family member 2)
- GRIA3 (glutamate ionotropic receptor AMPA type subunit 3)
- GATA3 (GATA binding protein 3)
- MYL9 (myosin light chain 9)
- ARHGAP12 (Rho GTPase activating protein 12)
- NTRK2 (neurotrophic receptor tyrosine kinase 2)
- ARTN (artemin)
- GPX7 (glutathione peroxidase 7)
- HGFAC (HGF activator)
- DUSP3 (dual specificity phosphatase 3)
- ATP6V1D (ATPase H+ transporting V1 subunit D)
- DEGS1 (delta 4-desaturase, sphingolipid 1)
- GINS2 (GINS complex subunit 2)
- RAB27A (RAB27A, member RAS oncogene family)
- NPR2 (natriuretic peptide receptor 2)
- TIMM9 (translocase of inner mitochondrial membrane 9)
- CELF2 (CUGBP Elav-like family member 2)
- TFDP1 (transcription factor Dp-1)
- STAT5B (signal transducer and activator of transcription 5B)
- NUSAP1 (nucleolar and spindle associated protein 1)
- FOLH1 (folate hydrolase 1)
- ALDH6A1 (aldehyde dehydrogenase 6 family member A1)
- CREBL2 (cAMP responsive element binding protein like 2)
- MLLT11 (MLLT11 transcription factor 7 cofactor)
- GPC4 (glypican 4)
- APC2 (APC regulator of Wnt signaling pathway 2)
- CNOT4 (CCR4-NOT transcription complex subunit 4)
- GFI1B (growth factor independent 1B transcriptional repressor)
- DAXX (death domain associated protein)
- ACOT13 (acyl-CoA thioesterase 13)
- BAIAP3 (BAI1 associated protein 3)
- ATXN10 (ataxin 10)
- DMAC2 (distal membrane arm assembly component 2)
- CADM3 (cell adhesion molecule 3)
- FBXW7 (F-box and WD repeat domain containing 7)
- DNAL4 (dynein axonemal light chain 4)
- BBS7 (Bardet-Biedl syndrome 7)
- EXOSC2 (exosome component 2)
